Organism: Homo sapiens
Source: Enrichr library LINCS L1000 Chem Pert
Set type: genes differentially expressed after treatment with a drug or compound
Resource: https://clue.io/

Up-regulated or higher (80):
- ARHGAP25 (Rho GTPase activating protein 25)
- LAX1 (lymphocyte transmembrane adaptor 1)
- POLG2 (DNA polymerase gamma 2, accessory subunit)
- ZNF79 (zinc finger protein 79)
- KCNK7 (potassium two pore domain channel subfamily K member 7)
- YJU2 (YJU2 splicing factor homolog)
- STAT5B (signal transducer and activator of transcription 5B)
- HSPA13 (heat shock protein family A (Hsp70) member 13)
- BLM (BLM RecQ like helicase)
- ATP5MJ (ATP synthase membrane subunit j)
- ACTL8 (actin like 8)
- ASMT (acetylserotonin O-methyltransferase)
- GPR25 (G protein-coupled receptor 25)
- EGFR (epidermal growth factor receptor)
- RPN1 (ribophorin I)
- DICER1 (dicer 1, ribonuclease III)
- ECHDC1 (ethylmalonyl-CoA decarboxylase 1)
- ASB1 (ankyrin repeat and SOCS box containing 1)
- ZNF83 (zinc finger protein 83)
- CHIC2 (cysteine rich hydrophobic domain 2)
- CLDN9 (claudin 9)
- CDH18 (cadherin 18)
- ZNF365 (zinc finger protein 365)
- ATP2A3 (ATPase sarcoplasmic/endoplasmic reticulum Ca2+ transporting 3)
- ARMC8 (armadillo repeat containing 8)
- GUCA2B (guanylate cyclase activator 2B)
- EZR (ezrin)
- OXCT1 (3-oxoacid CoA-transferase 1)
- EBP (EBP cholestenol delta-isomerase)
- BET1 (Bet1 golgi vesicular membrane trafficking protein)
- CHD3 (chromodomain helicase DNA binding protein 3)
- FERMT2 (FERM domain containing kindlin 2)
- KIFBP (kinesin family binding protein)
- FGF18 (fibroblast growth factor 18)
- MCUR1 (mitochondrial calcium uniporter regulator 1)
- LDLR (low density lipoprotein receptor)
- GK (glycerol kinase)
- CD47 (CD47 molecule)
- RASGRF1 (Ras protein specific guanine nucleotide releasing factor 1)
- PSME2 (proteasome activator subunit 2)
- LHX1 (LIM homeobox 1)
- APPBP2 (amyloid beta precursor protein binding protein 2)
- CD84 (CD84 molecule)
- APAF1 (apoptotic peptidase activating factor 1)
- COL4A6 (collagen type IV alpha 6 chain)
- ZC2HC1C (zinc finger C2HC-type containing 1C)
- PRUNE1 (prune exopolyphosphatase 1)
- DEGS1 (delta 4-desaturase, sphingolipid 1)
- ANKRD2 (ankyrin repeat domain 2)
- FUBP1 (far upstream element binding protein 1)
- ATP5PD (ATP synthase peripheral stalk subunit d)
- HROB (homologous recombination factor with OB-fold)
- TFDP1 (transcription factor Dp-1)
- ADAM11 (ADAM metallopeptidase domain 11)
- HGF (hepatocyte growth factor)
- PHGDH (phosphoglycerate dehydrogenase)
- VPS26C (VPS26 endosomal protein sorting factor C)
- COL5A1 (collagen type V alpha 1 chain)
- CEBPB (CCAAT enhancer binding protein beta)
- LYRM1 (LYR motif containing 1)
- ITGB5 (integrin subunit beta 5)
- ZNF395 (zinc finger protein 395)
- ZNF821 (zinc finger protein 821)
- SGF29 (SAGA complex associated factor 29)
- CEP104 (centrosomal protein 104)
- ANKRD36BP2 (ankyrin repeat domain 36B pseudogene 2)
- GPATCH3 (G-patch domain containing 3)
- EPB41L2 (erythrocyte membrane protein band 4.1 like 2)
- GOLGB1 (golgin B1)
- ANKRD27 (ankyrin repeat domain 27)
- TIMM17B (translocase of inner mitochondrial membrane 17B)
- PIP4K2B (phosphatidylinositol-5-phosphate 4-kinase type 2 beta)
- FEV (FEV transcription factor, ETS family member)
- CD86 (CD86 molecule)
- IL27RA (interleukin 27 receptor subunit alpha)
- CASP10 (caspase 10)
- GFI1B (growth factor independent 1B transcriptional repressor)
- ARHGDIB (Rho GDP dissociation inhibitor beta)
- OR7C1 (olfactory receptor family 7 subfamily C member 1)
- ELMO1 (engulfment and cell motility 1)

Down-regulated or lower (62):
ADAMTS7 ADCK2 ADCY9 ADRA2B AGL AKAP9 AKR1C1 AKTIP ALDH3A2 AMZ2 ANKRD12 ARID5B BNIP3L BZW1 C13ORF41 CAPG CD81 CEP72 CLN3 COPS7B COPS8 DKFZP434A062 ENDOU EP300 GABRA6
GUF1 HAB1 HNRNPL HOXB8 HTR2C HUS1 ID4 IFT122 IPO7 ITGA5 ITGA6 KDM3A KIAA0509 KLHL35 LDAH MBNL2 METTL4 NPR2 NR2E3 NR3C1 NR4A3 NRXN2 OGFRL1 PPP1CC PRR14
PTPRC PVR REEP5 RENBP RNASEH2A RPAP1 RTN3 SLC38A6 SMNDC1 TBC1D1 TBX10 TMEM106C

Gene set: CPC002 VCAP 24H-fenbendazole-10.0
